BRD-K01436366_-666_MCF7_6.0_h_10.0_um
Homo sapiens, Harmonizome dataset LINCS L1000 CMAP Signatures of Differentially Expressed Genes for Small Molecules

Set type: small molecule perturbation
Association: gene-small molecule associations by differential expression of gene following small molecule perturbation
Measurement: gene expression by L1000 assay

Increased expression (94):
1060P11.3, ACKR3, ADM, AGT, AKAP8L, ALDOB, ALDOC, ANKRD10, CALD1, CALM1, CCDC92, CCND2, CEMIP2, CHGB, CITED2, CLC, COL11A1, CXADR, CXCL10, CXCL11, CYRIA, DDC, DEFA4, DKK3, DNAJC6,
DUSP5, EPAS1, EPB41L3, FGFR3, FN1, FZD5, GATA6, GJA1, GLRX, GLS, GM2A, GREM1, H1-2, H2AC6, H2BC21, H2BC4, H2BC5, H2BC7, H2BC9, H3C10, HLA-DRA, HSPD1, IDI1, IDO1, IGFBP5,
INSIG1, ISG15, ITGA6, JAG1, KCNK3, LGALS4, LGMN, LIPG, LTBP1, MARCHF3, MMP12, MMP3, MSMO1, MT1E, NCAM1, NDN, NEB, NLRP2, NT5E, PAPSS1, PCK2, PEG3, PGK1, PID1, PRTN3,
PRUNE2, PSAP, PSAT1, PTCH1, RGS13, RNF128, SAT1, SERPINE2, SLC16A1, SST, STXBP1, SULF1, TBX3, TIPARP, TKTL1, TPP1, TSPAN12, TXNIP, UGT2B17

Decreased expression (52):
TCERG1, TOP2B, FHL2, CXCL8, ALDH3A1, B3GNT1, MUC5AC, LTF, CYB561, GNAS, TLE2, SLC11A2, GTF3A, AURKA, NME4, SEPTIN9, RFX5, EYA2, KEAP1, GABPB1, IGF1R, KRT17, NUP62, PLAC8, MUC16,
TBX2, POLE2, TACSTD2, ANXA11, NIBAN1, CA12, TFF1, LRIG1, XBP1, NRIP1, TSKU, SPDEF, KRT15, N4BP2L2, ATF1, HOXB7, MLPH, NFIB, TM4SF1, PARP2, PRR7, PTN, TFPI2, KRT19, PCOLCE,
MPPED2, SORBS3
